BRD-K20755323_-666_MCF7_6.0_h_40.0_um
Homo sapiens, Harmonizome dataset LINCS L1000 CMAP Signatures of Differentially Expressed Genes for Small Molecules

Set type: small molecule perturbation
Association: gene-small molecule associations by differential expression of gene following small molecule perturbation
Measurement: gene expression by L1000 assay

Increased expression (116):
- HK2 (hexokinase 2)
- HSPA6 (heat shock protein family A (Hsp70) member 6)
- TGFBI (transforming growth factor beta induced)
- ALOX5 (arachidonate 5-lipoxygenase)
- TRIM16 (tripartite motif containing 16)
- AKR1B10 (aldo-keto reductase family 1 member B10)
- BTG1 (BTG anti-proliferation factor 1)
- CD163 (CD163 molecule)
- LAMP3 (lysosome associated membrane protein 3)
- TSKU (tsukushi, small leucine rich proteoglycan)
- TIPARP (TCDD inducible poly(ADP-ribose) polymerase)
- SLC7A11 (solute carrier family 7 member 11)
- JUN (Jun proto-oncogene, AP-1 transcription factor subunit)
- TPBG (trophoblast glycoprotein)
- GLRX (glutaredoxin)
- PSAP (prosaposin)
- PGD (phosphogluconate dehydrogenase)
- H2AC6 (H2A clustered histone 6)
- EDEM1 (ER degradation enhancing alpha-mannosidase like protein 1)
- CALR (calreticulin)
- FKBP11 (FKBP prolyl isomerase 11)
- PPIB (peptidylprolyl isomerase B)
- CYP1A1 (cytochrome P450 family 1 subfamily A member 1)
- IER3 (immediate early response 3)
- VEGFA (vascular endothelial growth factor A)
- EREG (epiregulin)
- STC2 (stanniocalcin 2)
- DNAJC10 (DnaJ heat shock protein family (Hsp40) member C10)
- FN1 (fibronectin 1)
- PECAM1 (platelet and endothelial cell adhesion molecule 1)
- GCLM (glutamate-cysteine ligase modifier subunit)
- AKR1C2 (aldo-keto reductase family 1 member C2)
- C5AR1 (complement C5a receptor 1)
- ANXA1 (annexin A1)
- NAMPT (nicotinamide phosphoribosyltransferase)
- NFIL3 (nuclear factor, interleukin 3 regulated)
- CYP1B1 (cytochrome P450 family 1 subfamily B member 1)
- KRT23 (keratin 23)
- ASPH (aspartate beta-hydroxylase)
- CCNB1IP1 (cyclin B1 interacting protein 1)
- AKR1C1 (aldo-keto reductase family 1 member C1)
- ASNS (asparagine synthetase (glutamine-hydrolyzing))
- SEC24D (SEC24 homolog D, COPII component)
- HCAR3 (hydroxycarboxylic acid receptor 3)
- EPHX1 (epoxide hydrolase 1)
- DUSP5 (dual specificity phosphatase 5)
- TSC22D3 (TSC22 domain family member 3)
- ADM (adrenomedullin)
- NUPR1 (nuclear protein 1, transcriptional regulator)
- TKT (transketolase)
- SDF2L1 (stromal cell derived factor 2 like 1)
- HERPUD1 (homocysteine inducible ER protein with ubiquitin like domain 1)
- ARHGEF2 (Rho/Rac guanine nucleotide exchange factor 2)
- ARG2 (arginase 2)
- HLA-B (major histocompatibility complex, class I, B)
- YARS1 (tyrosyl-tRNA synthetase 1)
- ATF4 (activating transcription factor 4)
- ABCB6 (ATP binding cassette subfamily B member 6 (LAN blood group))
- LY96 (lymphocyte antigen 96)
- UCHL1 (ubiquitin C-terminal hydrolase L1)
- MX1 (MX dynamin like GTPase 1)
- BHLHE41 (basic helix-loop-helix family member e41)
- SLC3A2 (solute carrier family 3 member 2)
- TXNRD1 (thioredoxin reductase 1)
- S100A8 (S100 calcium binding protein A8)
- UFM1 (ubiquitin fold modifier 1)
- EPAS1 (endothelial PAS domain protein 1)
- LTF (lactotransferrin)
- TGFA (transforming growth factor alpha)
- SERPINB2 (serpin family B member 2)
- MYC (MYC proto-oncogene, bHLH transcription factor)
- HYOU1 (hypoxia up-regulated 1)
- NUCB2 (nucleobindin 2)
- DDIT4 (DNA damage inducible transcript 4)
- SAT1 (spermidine/spermine N1-acetyltransferase 1)
- DDIT3 (DNA damage inducible transcript 3)
- TRIB3 (tribbles pseudokinase 3)
- HSPA13 (heat shock protein family A (Hsp70) member 13)
- DNAJB9 (DnaJ heat shock protein family (Hsp40) member B9)
- STEAP1 (STEAP family member 1)
- KYNU (kynureninase)
- PIR (pirin)
- RND3 (Rho family GTPase 3)
- FXYD5 (FXYD domain containing ion transport regulator 5)
- CANX (calnexin)
- ABCC3 (ATP binding cassette subfamily C member 3)
- 1060P11.3
- JAG1 (jagged canonical Notch ligand 1)
- PCK2 (phosphoenolpyruvate carboxykinase 2, mitochondrial)
- CD55 (CD55 molecule (Cromer blood group))
- AKR1C3 (aldo-keto reductase family 1 member C3)
- FNDC3B (fibronectin type III domain containing 3B)
- NIBAN1 (niban apoptosis regulator 1)
- UPP1 (uridine phosphorylase 1)
- KLF4 (KLF transcription factor 4)
- KRT6B (keratin 6B)
- HMOX1 (heme oxygenase 1)
- PSAT1 (phosphoserine aminotransferase 1)
- WARS1 (tryptophanyl-tRNA synthetase 1)
- OAS1 (2'-5'-oligoadenylate synthetase 1)
- SLC1A4 (solute carrier family 1 member 4)
- ARMCX2 (armadillo repeat containing X-linked 2)
- KDELR2 (KDEL endoplasmic reticulum protein retention receptor 2)
- IFRD1 (interferon related developmental regulator 1)
- PDIA3 (protein disulfide isomerase family A member 3)
- GARS1 (glycyl-tRNA synthetase 1)
- MMP7 (matrix metallopeptidase 7)
- NT5E (5'-nucleotidase ecto)
- S100A9 (S100 calcium binding protein A9)
- ATF3 (activating transcription factor 3)
- PDIA4 (protein disulfide isomerase family A member 4)
- FOSL1 (FOS like 1, AP-1 transcription factor subunit)
- CARS1 (cysteinyl-tRNA synthetase 1)
- HBB (hemoglobin subunit beta)
- CBS (cystathionine beta-synthase)
- GFPT1 (glutamine--fructose-6-phosphate transaminase 1)

Decreased expression (27):
- TARP (TCR gamma alternate reading frame protein)
- DDX3Y (DEAD-box helicase 3 Y-linked)
- GJA1 (gap junction protein alpha 1)
- AURKA (aurora kinase A)
- HOXC6 (homeobox C6)
- KPNA2 (karyopherin subunit alpha 2)
- PLK1 (polo like kinase 1)
- CTSW (cathepsin W)
- IGHM (immunoglobulin heavy constant mu)
- MXRA7 (matrix remodeling associated 7)
- SQLE (squalene epoxidase)
- LAPTM4B (lysosomal protein transmembrane 4 beta)
- KLK11 (kallikrein related peptidase 11)
- GSTM3 (glutathione S-transferase mu 3)
- TFRC (transferrin receptor)
- BIRC5 (baculoviral IAP repeat containing 5)
- NUP85 (nucleoporin 85)
- IDI1 (isopentenyl-diphosphate delta isomerase 1)
- CCNF (cyclin F)
- EMP2 (epithelial membrane protein 2)
- CDK1 (cyclin dependent kinase 1)
- B3GNT1
- LSS (lanosterol synthase)
- DCXR (dicarbonyl and L-xylulose reductase)
- JPT1 (Jupiter microtubule associated homolog 1)
- PDGFRA (platelet derived growth factor receptor alpha)
- CCNA2 (cyclin A2)
